Ergocalciferol-15 mg/kg in CMC-Rat-Liver-5d
Rattus norvegicus, Enrichr library DrugMatrix

Set type: genes differentially expressed in rat or human cells and tissues after a compound
Resource: https://ntp.niehs.nih.gov/drugmatrix/

Up-regulated or higher (284):
Pecr, Nipsnap3a, Mtarc2, Nsun2, Slc25a33, Npc2, Cyp7a1, Ccl6, Ak3, Vdac3, Rab29, Furin, Gda, Gpat4, Hprt1, Cideb, Stbd1, Atp6v0b, Ubl3, Cp, Bkgd, Pgrmc1, Tmem38b, Apoe, Acsl4,
Ppm1a, Cxcl9, Irf7, Nit2, Slc25a10, Ddc, Akr1d1, Tprg1l, Tst, Herpud1, RGD1565157, Taldo1, Itih4, Serpina3n, Npm1, Auh, Wbp2, Fads1, Isca2, Nrbp2, Uso1, Stmp1, Acly, Gabarap, Use1,
Alcam, Rarres2, Psma4, Prodh2, Apoc1, Degs1, Aldh3a2, Rnd2, Cfap20, Tspan12, Glyatl2, Zfp36, Tmem218, Acss2, Zfand6, Kcna4, Fads2, LOC679725, Slc40a1, RT1-Da, Bri3, Apoa5, LOC120102456, Akr1c14, Akr7a3,
Lyplal1, Ppif, Ssr2, Rraga, Stradb, Slc38a3, Cyb5a, Ndufs7, Itih3, Snx5, C9h2orf69, Esd, Adh4, Banf1, Rpap3, Fh, Aifm1, Myh9, Msmo1, Vegfa, Tacr1, Ddx6, Tmt1a, Cpt1a, Pon2,
Cldn3, Pck1, Hsd17b2, Adh1c, Gys2, Fcna, Lamp1, Cd74, Prdx1, Enpp2, Atp6v1c1, Atp5mc1, Il6st, Pklr, Gstt3, Nr1i2, Cyp51, Baat, Hmgcr, Sar1b, Fasn, Atp6ap2, Hmga2, Ahcy, Larp4b,
Snx3, Mat1a, Slc25a25, Dstn, Usp18, Ephx1, Ugp2, Fetub, Ces1e, Glul, Adss2, Nr3c1, Csad, Mtarc1, Slc37a4, Laptm4b, Cyp2c22, Cpn1, P4hb, Vdac2, Txn1, Creg1, Stard7, Cdv3l1, Ankrd46,
Rpl23, Nudt4, Rnasek, Rcl1, Tob2, Serping1, Hmgn1, Mgat4b, Rpl10, Eif2s2, Usp2, Smim14, Klf15, Thada, Mpnd, Cmpk1, Plpp3, Cpq, Tmbim6, Col4a1, Upb1, Ccs, Emc3, Polg2, Urah,
Cops9, Sdcbp, Snw1, Tmem205, Slc2a5, Dnaja2, Nfib, Ndufb11, Pkp2, Adi1, Tardbp, Etf1, Ndel1, C1qbp, Hacl1, Cd63, Idi1, Aox1, Slc38a2, Alas1, Pnp, Erlin1, Mrpl43, C2, Slc38a4,
Ip6k2, Mfsd2a, Il6r, Gclm, Mcrip2, Pgcka1, Mag, Ube2b, Ptgr1, Rnase4, Cd302, Sc5d, Sdhb, Adamts1, Aspg, Bnip3l, Fmo3, Pxmp4, Psme1, Tm4sf4, Rpl6, Tat, Eif2s1, Enc1, Klf9,
Clk4, Nop9, Cdip1, Gsta2, Dnajc9, RGD1561181, Fgfr2, Gbe1, Pah, Stap2, Dsp, Tram1, Atp5mc3, Nrep, Gdi2, Gne, Serpind1, Abhd2, G6pc1, Hrg, Ca3, Gamt, Sds, Fndc3b, Plg,
Vmp1, LOC100910973, Mcee, Yipf5, Apcs, Apoa2, Cebpa, Pfkfb1, Nedd4, F5, Cbfb, Lurap1l, Sparc, Slc2a2, Myadm, Cdc42ep4, Cdo1, Jagn1, Akr1a1, Zfp354a, Ivns1abp, Tcp1, Pigr, Nherf1, Ppa1,
Sec22b, C17h6orf62-ps1, Gadd45a, Lyve1, Tsku, Spcs3, Cfi, Bzw1, Slco1a1

Down-regulated or lower (316):
Abcb11, Abcc6, Acaa1b, Acaa2, Acadl, Acadm, Acads, Acat1, Acox1, Acox2, Acp2, Acsl1, Acsl3, Adora3, Adtrp, Agpat2, Agxt2, Akap17a, Alad, Alb, Amacr, Ang, Ankrd13c, Anpep, Apoa1,
Arap1, Arhgef19, Asgr2, Atp5f1a, Atp5mc2, Atp5mf, Atp5pb, Atp5po, Avpr1a, Azgp1, Bag3, Bckdhb, Bmal1, Bsg, C1qa, C1qc, C3, C4bpb, C9, Ca5a, Canx, Carhsp1, Cavin3, Cbs, Cd14,
Cdc50a, Cdh1, Ceacam1, Ces1c, Chka, Chkb, Chpt1, Chst10, Cisd1, Cisd3, Clpx, Cmbl, Comt, Copg1, Cops6, Copz1, Cox5a, Cox7b, Crat, Creld2, Crot, Csrp1, Cth, Cxcl12, Cxxc5,
Cycs, Cyp1a2, Cyp2a2, Cyp2c11, Cyp2c6, Cyp2e1, Cyp2f4, Cyp3a18, Cyp3a23-3a1, Cyp3a9, Cyp4f6, Cyp8b1, Dab2ip, Decr1, Dennd2b, Depp1, Dhtkd1, Dnaaf9, Eci3, Ehhadh, Ei24, Eif5, Emc10, Ephx2, Erp29,
Etfb, Ethe1, F10, Fabp1, Fabp7, Fah, Fahd1, Fahd2a, Fbp1, Fgb, Ftcd, Fth1, G0s2, Gc, Gckr, Gjb1, Gk, Gnmt, Gnpnat1, Gstm1, Gsta3, Gucy1b2, Hadh, Hadhb, Hal, Hao2,
Havcr1, Hp, Hpn, Hsd17b10, Hsd17b6, HSD3B, Hsd3b7, Hspa5, Ibsp, Id2, Id3, Inmt, Insig2, Ivd, Kank1, Kctd6, Kdelr2, Khk, Kynu, Lamp2, Lcat, Ldha, Ldhal1, Lgalsl, Lipc,
Litaf, LOC120101643, LOC302085, LOC685548, Luc7l2, Lypla1, Macroh2a1, Mal2, Manf, Maob, Map2k5, Masp2, Mbl1, Mdh2, Mgmt, Mgst1, Mlycd, Mpc1, Mpst, Mvd, Mxd4, Ndufa5, Ndufb10, Ndufb5, Ndufb7,
Ndufs2, Ndufv2, Nedd8, Nfe2l2, Nipsnap1, Nlgn2, Nme2, Notch2, Nr1h3, Nudt7, Oaf, Olr59, Orm1, Os9, Osbpl9, Osgin1, Pabir1, Pdia3, Pdia4, Pdk4, Pemt, Pex5, Pgam1, Pgk1, Pgrmc2,
Phlda3, Plekhb1, Pmvk, Pnrc1, Polg, Pon1, Popdc2, Ppdpf, Ppp1r3c, Prdx2, Prdx4, Prodh1, Psma1, Psma2, Psma5, Psma6, Psmb3, Psmc2, Psmg1, Pts, R3hdm2, Rab38, Rab5if, Rack1, Raly,
Ran, Ranbp1, Rbbp7, Rbis, Rbp1, Rcbtb2, Rdh7, Reep6, Retsat, Rida, Rnf8, Rpl10a, Rpl12, Rpl21, Rpl29, Rpl32, Rpl35a, Rps10, Rps15, Rps17, Rps19, Rps20, Rps6, Rps8, Rpsa,
Rreb1, Scp2, Sdf2l1, Sec11a, Selenop, Sephs2, Serp1, Serpina10, Serpina3c, Serpina3m, Sert1, Sft2d2, Shfl, Shmt2, Sigmar1, Slc16a1, Slc19a2, Slc22a7, Slc25a20, Slc25a30, Slc34a2, Slc39a8, Slco2b1, Smad5, Smpd1,
Snrpel1, Sod1, Spp2, Srd5a1, Srsf5, Ssna1, Stac3, Steap3, Sts, Sult1a1, SULT1C1, Sult1e1, Sult2a1, Swi5, Tbca, Tent2, Tfrc, Tgoln2, Tle5, Tmem135, Tmem14c, Tmem176a, Tmem97, Tpt1, Tsc22d1,
Ttc13, Ttn, Tuba1b, Tubb4b, Ugt2b15, Uqcrc2, Uqcrh, Vps25, Vps51, Vtn, Xpc, Yipf1, Zfp260, Zfp36l1, Znrf1
